# Genes Down-Regulated In R6/1 HD Mice PMID30811995

Organism: Mus musculus
Source: Enrichr library HDSigDB Mouse 2021
Set type: gene signatures collected for Huntington's disease research
Resource: https://www.hdinhd.org/

Genes (987):
Prkcb, Atf6, Bora, Ano2, Spry2, Tbc1d10c, Trat1, Cdh4, Dgat2l6, Nab2, Limd2, Oprd1, Aoah, Deptor, Kctd16, Anks1b, Rxrg, Grap2, Sack1d, Baiap2, Chn1, Tmem132a, Rasgef1a, Baz1a, Ier5l,
Crb3, Ido1, Dusp14, Rab15, Sh3bgrl2, Gpr26, Ccdc28b, Gng7, Ccdc191, Clec9a, Sort1, Osbpl8, Plekhg4, Akt2, Rasgrp1, Stac3, Ffar3, Nnat, Ddx11, Rasgrp2, Wdr54, Rbfox1, Dpy19l3, Lynx1, Noxred1,
Cebpa, Spata21, Jcad, Tmprss6, Tmem97, Mdh1b, Anxa10, Sorbs2, Syt12, Hrh3, Sbsn, Tmem143, Neto2, Lin7b, Enho, Prkcg, Srpx, Syt14, Coq10b, Sec14l3, Il17rc, Nod2, Skil, Hes1, Egr2,
Slc22a3, Cabcoco1, Mrc1, Zdhhc12, Sntn, Oip5, Per3, Gpr158, Cyb5rl, Cfap74, Fam163b, Rap1gap2, Il2rb, Syt9, Slc24a4, Bbs2, Htr2a, Crym, Slc4a11, Wnk4, Hbegf, Pard6b, Slc47a1, Ptprk, Cldn23,
Npas4, Tbc1d2, Psrc1, Ppp1r3c, Atp2b1, Sh3pxd2a, Syndig1l, Homer1, Ccno, Cap1, Kcnj12, Cnksr2, Ppp3r1, L3mbtl4, Pttg1ip, St8sia3, Tlcd3a, Cst6, Gmfg, Cdhr1, Il20ra, Drd2, Sbspon, Prss23, Kcna1,
Moxd1, Col20a1, Smarcd3, Krt9, Elapor1, Kcns2, Tmem52, Wipf3, Kcnq5, Tesc, Iqub, Ctxn1, Vasn, Fgf3, Ccdc62, Wnt7a, Slc17a8, Penk, Il33, Acy1, Rnf112, Upb1, Hrk, Ldlr, Mgll,
Zmat4, Fam117a, Insl6, Igsf9, Klf10, Mgat4b, Ccdc187, Phyhip, Mcee, Hvcn1, Them6, Kdm4b, Fam228b, S100pbp, Col6a5, Eif4ebp1, Akt3, Ppp1r1b, Otulinl, Cdk5rap3, Dok4, Extl1, Cdh13, Necab1, Tmem200b,
Ppp1r9b, Itpka, Myo3b, Amz1, Postn, Traip, Angptl2, Npas2, Ripor1, Nip7, Myt1l, Npy2r, Coch, Gpx6, Ckb, Slc25a53, Tbc1d8, Bsph1, Dglucy, Shf, Sdcbp2, Tll1, Efhc1, Tacr3, Rgs7bp,
Cpne4, Pars2, Rarres2, Plekhd1, Rps6ka5, Trank1, Prrt3, Ttll3, Lpcat4, Camkk1, Synpr, Scrt2, Insrr, Tex13b, Gpr83, Cnr1, Bace2, Pxdn, Cpq, Vat1l, Tacr1, Robo3, Slc37a4, Tmod1, Cables1,
Pus7l, Zbtb8a, Tcf7, Adam8, Sec14l2, Hpn, Ism1, Rmnd5b, Itga5, Acta1, Lrrc61, Fam78a, Sema7a, Nedd9, Selenov, Inhba, Actn2, Ptch2, Xkrx, Dnah1, Plek2, Chst15, Ppp2r2a, Tlnrd1, Lingo3,
Tmem132b, Dlgap3, Ttpa, Msmo1, Metrn, Adora1, Dok3, Ephx1, Neu2, Ace, Ajap1, Blvrb, Fancd2, Lama3, Dhrs3, Kcnj4, Mbtps1, Wscd2, Rragd, Abhd14a, Itga9, Igfbp4, Fam184b, Pgam2, Samd1,
Papln, Gria3, Fstl4, Rspo1, Tdrd1, Serpina9, Ppp1r2, Dhcr24, Cacng4, Fam43a, Elmod1, Camkv, Tnfrsf4, Grin2c, Tmem116, Kdm3a, Vwa7, Vrk1, Ddn, Slc25a25, Rbp1, Arl4d, Rhbdl3, Gcnt2, Sh2d5,
Otof, Prkd1, Hpca, Nrep, Vti1b, S100a3, Cacnb1, Vipr1, Synpo2, Dusp6, Gnb5, Nme4, Grm1, Tpst1, Lars2, Sec14l1, Syt2, Gprin3, Rap1gap, Per1, Ppp4r4, Prdm5, Asphd2, Insig1, Katnal2,
Syt10, Ivd, Galnt14, Ccn2, Grm4, Cldn1, Egr3, Egr1, Entpd1, Zfyve28, Plp1, Vip, Slc39a5, Chat, Fbln5, Clstn2, Msra, Dusp18, Pm20d1, Obscn, Tlcd1, Lrrc10b, Agfg2, Rgs4, Dpp4,
Inf2, Sh3rf2, Cacnb3, Ier5, Gpr153, Kcnk13, Tpst2, Plcxd1, Casq2, Btbd17, Bmper, Scn4b, Caln1, Scube3, Rsph10b, Kcnv1, Pitpnm2, Ccdc3, Rin1, Tuba4a, Abhd2, Tfr2, Cyp2s1, Pradc1, Cgnl1,
Nlrp6, Ankrd35, Pcsk9, Rem2, Kif5c, Klk6, Zfp957, Arg2, Fap, Scrn3, Ndfip2, Cacna2d3, Pcsk2, Crocc, Cntn5, Ptpn5, Syne4, Ramp1, Arpp19, Galnt18, Mrpl41, Ssc5d, Mttp, Myo1b, Kcnd2,
Ablim2, Fat2, Lipg, Thsd4, Serpinf1, Zcwpw1, Sla2, Stk32a, Pwwp2b, Ccna2, Oxgr1, Cdk17, Scn2b, Tmem14a, Rec8, Drd1, Arsg, Mast3, Fzd7, B4galt2, Stk39, Cplx2, Strn, Grm3, Ldlrad4,
Aifm3, Slc26a5, Kazn, Arpp21, Nrip1, Fjx1, Kit, Icam5, Gpm6b, Fggy, Hint2, Zfpm1, Arhgef39, Uvssa, Pdzd2, Rgcc, Zcchc4, Klf16, Mpzl3, Dnai4, Slc26a7, Dmkn, Smg5, Pdyn, Cyp27b1,
Dram1, Pde7b, Meak7, Cfap57, Bank1, Ppp1r16b, Tyro3, Spock3, Mpi, Kctd17, Sgk1, Lratd2, Ephx2, Brinp2, Dio2, Gbx1, Shb, Prmt8, Ak8, Cenpw, Spata13, Acvr1c, Odf4, Fam131b, Grp,
Chst1, Dnajc8, Camk1d, Bcr, Trpc6, Cntnap1, Zdhhc15, Pnpla1, Pdpk1, Peli2, Gabra6, Slc10a4, Dpp10, Sv2c, Rerg, Pde10a, Pkp2, Ddah2, Trappc6a, Tpbg, Spmap2, Ciao3, Gpr155, Chrm5, Sycp2,
Dguok, Oprk1, Trmt61a, Ccl25, Kcna4, Hs3st4, Pde6h, Sulf1, P2rx6, Ntrk1, Ngfr, Drc12, Ppp3ca, Jag1, Sptbn2, Prkch, Adamts3, Dnase1l2, Grem1, Akap5, Sez6, Myom3, Dnhd1, Arel1, Ivns1abp,
Guca1b, Htr4, Spint1, Nr1h4, Rnf166, H2ac20, Ramp3, Immp2l, Ankrd33b, Rgs9, Cdkl5, Bmp7, Jph4, Cep128, Ryr3, Htr1b, Camk4, Fhit, Wnt8b, Bmp2, Ppp1r9a, Myo1a, Myo5c, Ssbp4, Nptx2,
Clec1b, Epop, Prima1, Rnf207, Cyld, Bcl11b, Lamb3, Cabp7, Coro2b, Stpg2, Rcn1, Tacc1, Igsf21, Myo7b, Tead1, Ovgp1, Dazl, Cracdl, Iqgap2, Cdc42ep3, Gpcpd1, Gpr12, Sntg2, Insyn1, Frat2,
Cntnap3, Ntrk3, Plb1, Dgkz, Tnfrsf25, Lrtm2, Foxo6, Adra1a, Clec12a, Tc2n, Odad3, Gpr6, Kcnab1, Colec11, Kyat3, Shisa9, Gabrd, Ddb2, Smpd3, Atxn1, Clspn, Jsrp1, Plch2, Chrdl1, Aoc2,
Dgki, Isyna1, Mxd1, Tmem44, Lrrc1, Rflnb, Atp1a1, Kalrn, Slco2a1, Nek2, Rab37, Ldhd, Kcnh4, Fbxl16, Camkk2, Bhlhe40, Slc9a5, Pitpnm3, Dph1, Tgfbr3l, Tnnt1, Vstm2b, Nlrp10, Rhobtb2, Gask1b,
Ccdc42, Dpm3, Mmp17, Rtn4rl1, Adra2b, Igfbp3, Lypd6b, Ttll11, Creg2, Gli3, Gdnf, Sema5b, Igf1, St8sia2, Stmn4, Tle2, Zbtb17, Wfdc3, Epor, Alox12b, St6gal2, Pkhd1l1, Calm1, Pgbd5, Nr1d1,
Ano3, Kbtbd12, Gpr3, Has3, Hlf, Kcnip1, Tmem132d, Kcnq3, Rims1, Kcnk2, Cfap300, Rnf144a, Camk1g, Ror1, Trpc3, Megf11, Bloc1s1, Slmap, Fxyd1, Tmem114, Adgrf4, Rnf150, Arhgef33, Cpne9, Chrm4,
Impg1, Glce, Rilp, Galnt17, Myh7b, Lepr, Nin, Cdc25b, Ccdc78, Cacng1, Dsp, Rab40b, Rbp4, Abcc12, Sbk1, Krt222, Rgs12, Pdp1, Prcd, Ciart, Coro2a, Opn3, Shisa2, Gdpd5, Zbtb18,
Slc16a6, Sntb2, Napb, Prodh, Slc24a2, Kcnh1, Angpt2, Sohlh1, Lrrc20, Alcam, Hey1, Cartpt, Cfap47, Plekha5, Ankrd22, Krt18, Insl5, Reep1, Erc2, Rgs14, Shcbp1l, Prrt4, Mcts1, Frem2, Lox,
Arrdc3, Pkhd1, Arhgap10, Fads1, Hspb8, Ikzf3, Dgkb, Igfn1, Bnip3, Zswim6, Grin2a, Necab2, Id2, Slc7a4, Drd5, Cx3cl1, Mei1, Ryr1, Poln, Etfrf1, Tiam2, Kif27, Crabp2, Rorc, Stard10,
Trib3, Pde1b, Fst, Pofut4, Slc4a4, Tmem158, Tpm1, Klf9, Kash5, Ankrd63, Pde1c, Nrp1, Ddit4l, Slc9a2, Grik2, Clmp, Ube2g2, Piwil2, Ppp1r1a, Avpi1, Lrrc7, Sowaha, Josd1, Efna3, Rasl11b,
Ypel2, Prkg2, Mybpc3, Rasgef1c, Shkbp1, Cacnb2, Eva1a, Ezh2, Adcy5, Kcns3, Fdft1, Crispld1, Dgat2, Cbr3, Arhgap18, Xrra1, Strip2, Lamc2, Gadd45g, Pstpip2, Top1mt, Perp, Chid1, Grm5, Adcy9,
Nedd4l, Nrg4, S100a10, Plk5, Septin5, Adra2c, Gxylt2, Siva1, Frem3, Fancb, Dctpp1, Slx4ip, Adgrb2, Ptk2b, Hras, Stk26, Cdcp1, Parp3, Sstr5, Rasl10b, Clec18a, Rassf7, Tafa1, Srgap1, Ppp1ca,
Abcc8, Nos1, Gpr88, Bnipl, Taf10, Cd4, Mme, Rgs2, Klhl40, Tbc1d4, Pantr1, Yjefn3, Tdrp, Usp2, Arr3, Mas1, Snw1, Arc, Gsg1l, Ackr2, Sbk3, Rph3a, Ppil6, Rfc5, Rasl10a,
Rab40c, Rasd2, Mctp1, Fibcd1, Plcb1, Ippk, Sorcs2, Cytip, Nrtn, Pik3c2b, Tef, Nxph1, Ptcd1, Dclk1, Kcnip3, Cdh9, Lrrk2, Il1rapl2, Gcat, Catsperd, Kcna5, Kcnn1, Brms1, Cox6a2, Kcnip2,
Nhp2, Pparg, Il18, Kcnh3, Slc5a7, Mcf2l, Plk2, Slc9b2, Flna, Ccm2, Foxo1, Myrip, Spata2l, Kremen1, Wasf1, Dach1, Pttg1ip2, Fblim1, Rgs10, Cd55, Ngef, Fndc9, Rai14, Nt5e, Sorcs3,
Gucy2c, Tmprss9, Lmo2, Sipa1l1, Slc41a1, C1qtnf12, Itpr1, Gipc2, Id4, Pmepa1, Inpp5j, Asb2, Klhl2, Ccdc88c, Myo5b, Pthlh, Diras2, Camk2n1, Mafa, Smim41, Unc13c, Stc1, Nmnat3, Rarb, Psd,
Col4a4, Clcn1, Dclk3, Cacna1e, Adam12, Mal2, Flrt3, Adamts2, Kcns1, Asic4, Osbp2, Arid3b, Sowahb, Il10ra, Plag1, Col19a1, Adora2a, Col14a1, Camk2b, Phactr1, Gpr139, Kcnk4, Snn, Hebp1, Decr2,
Serpinh1, Pcp4, Inka2, Sdr9c7, Mchr1, Rhpn1, Abi3bp, Adgrf2, Gpat2, Slc8a2, Garem1, Atp6v1c2, Klhdc7a, Dbp, Rgs11, Sgk3, Dusp19, Kcnj2, Cd302, Itga11, Lrrc32, Cabp1, Rps6ka4, Atp2b2, Slc27a3,
Ecel1, Plppr1, N4bp3, Me2, Socs2, Lzts3, Mapk4, Ptpn7, Smad3, Phex, Nup35, Porcn

Study: PMID:30811995
